# Fluconazole-394 mg/kg in Corn Oil-Rat-Liver-0.25d

Organism: Rattus norvegicus
Source: Enrichr library DrugMatrix
Set type: genes differentially expressed in rat or human cells and tissues after a compound
Resource: https://ntp.niehs.nih.gov/drugmatrix/

Up-regulated or higher (285):
Pon1, Uqcrh, Rsl1d1, Tmed2, Alb, Sc5d, Igfbp2, Nedd4, Shb, Klkb1, Atp5po, Atp5pb, Arrdc2, Rbp1, Myd88, Naxe, Sert1, Ppif, Mat2b, CES5, Hmgn1, Cxcl1, Gar1, Nherf1, Nudt4,
Btf3, Ldlr, Pdlim1, Inmt, Rpl18, Fmo5, Copb2, Cfi, Dusp7, Serp1, Hao2, Rps10, Ccdc126, Amfr, Hspa8, Selenoh, Enpp2, Acadl, Rheb, Cdv3l1, Mtch2, Sec31a, Apoe, Insig2, Cbs,
Nme2, Eif4a1, Gnpnat1, Nptxr, Tfrc, Degs1, Mrpl17, Nop58, Perp, Sult2a1, Alad, Wdr12, Osgin1, Mst1, Stard10, Pfkfb1, Rrm1, Eif2s1, Mcrip2, Dnaja2, Ran, Fbl, Timm13, Trim27, Bkgd,
Adora3, Rpl6, Ung, Mrpl9, Gsta2, Gc, Cdo1, Eif2s2, Stap2, Bzw1, Mmp2, Tsku, Kti12, Top1, Use1, Msrb1, Nr1i2, Jagn1, Hsd17b2, Timm10, Uba2, Rpl39, Ugt2b15, Ranbp1, Hrg,
Stbd1, Ccdc86, Mvk, Popdc2, Rpl10, Gabarap, Fah, Hmgcr, Cyp2c22, Hspe1, Sod1, Acads, Ak3, Slc2a2, RGD1561181, Tnfrsf9, Ndufv2, Ptgr1, Mrpl43, Amacr, C1h11orf58, Rpl32, Lsr, Pitpnb, C3,
Mcm4, Rbm25l1, Rps17, Auh, Kmt2b, Uso1, Srd5a1, Plau, Kcna2, Aspg, Abcc2, Snrnp25, Slc27a2, Khk, C17h6orf62-ps1, Apoa1, Mtarc1, Erlin1, Rps19, Hnrnpf, Rpsa, Asgr2, Ndufb8, Ak2, Eif3g,
Ssr3, Fh, Agt, P4ha2, Araf, Gne, Isyna1, Gamt, Tacr1, Rarb, Rpl23, Faap24, Rps3a, Chac1, Reep6, Atp5mf, Cipc, Itih3, Gys2, Rps8, Tmem14c, Cyb5a, Glod5, Tpt1, Rps15,
Hprt1, Ifrd2, Lurap1l, C5h1orf174, RGD1563521, Urah, Ubqln1, Akr1c14, Rpl29, Cited4, Dstn, Armc10, Fen1, Gda, Cyp2c6, Rps20, Hmgb1, Cyp3a23-3a1, Ftcd, Atp5mc2, Commd5, Nlgn2, Fkbp11, Rnf139, Bpnt1,
Ugp2, Akr1d1, Rps6, Dek, Net1, Slc3a2, Mal2, Eef1b2, Nsun2, Dapk1, Bri3, Slc40a1, Rpl10a, Arg1, Ndufb7, Avpr1a, Atp5f1c, Gsta3, Capn15, Hmga2, Alas1, Pnp, Iah1, C1qbp, Nxt1,
Echs1, Nifk, Orm1, Serpini2, Tpsb2, Cyp2e1, Ilk, Emc3, Npm1, Sds, Rbm8a, Tmpo, Acaa1b, Mrpl18, Usp40, Acox1, Ncln, Naxd, Pck1, Pkp2, Nit2, Nr0b2, Timm17a, Plaat3, Mtarc2,
Slc25a10, Vps51, C10h5orf15, Mgat3, Ubr7, Fads2, Pklr, Yars1, Mgst1, Cyp1a2, Pum3, Herpud1, Adh4, Srm, Hnrnpa1, Mrps35, P4hb, Mtss1, Slc25a30, Kcnt1, Rack1, Pdk1, Mphosph8, Smad5, Gadd45a,
Hspb3, Fam98a, Ndufa3, Ptgis, Suclg1, Cpn1, Scoc, Osbpl9, Atp5mc1, Zeb1

Down-regulated or lower (315):
A2m, Abcb11, Abcc6, Acaa2, Acadm, Acadvl, Acat1, Acly, Acox2, Acp2, Acsl1, Acsl4, Adi1, Adipor2, Agpat2, Akap4, Akr1a1, Akr7a3, Aldh3a2, Aldh6a1, Anapc11, Ankrd13c, Anp32a, Aox1, Apcs,
Apoa2, Apoa5, Apoc1, Arap1, Arhgef19, Asgr1, Asic3, Baat, Bcap31, C13h1orf115, C18h18orf32, C1qa, C1qb, C1s, C2, C4bpa, C4bpb, C9, Ca3, Carhsp1, Ccl6, Cd14, Cd302, Cd74, Cdc42,
Cdc50a, Cdh1, Cebpa, Cela1, Cept1, Ces1e, Chmp5, Cib2, Cideb, Cldn3, Clp1, Clpx, Clu, Cmbl, Comt, Cops9, Cp, Cpb2, Cpq, Crat, Crot, Crym, Csad, Cth, Cxcl12,
Cxxc5, Cycs, Cyp17a1, Cyp2a2, Cyp2c11, Cyp2f4, Cyp51, Cyp7a1, Cyp8b1, Ddc, Decr1, Depp1, Dgat2, Dhrs1, Dhrs3, Dhtkd1, Diaph1, Dnaaf9, Dnase1l3, Dpys, Dram2, Ebpl, Eef2, Ehhadh, Ei24,
Eif5, Enpp3, Ephx2, Esd, Ethe1, F10, Fabp1, Fabp7, Fads1, Fahd1, Fbp1, Fbxo9, Fcna, Fetub, Fgb, Fmo1, Fth1, Fzd5, G0s2, G6pc1, Gbe1, Gck, Gckr, Gclm, Gjb1,
Gk, Glul, Gnmt, Gstm1, Gstt3, H1f0, Hacl1, Helz2, Hhex, Hmgcs1, Hp, Hsd17b6, HSD3B, Hsd3b7, Hspa5, Hspg2, Icam1, Idi1, Immt, Isca2, Itih4, Kank1, Kctd6, Kynu, Lamp2,
Laptm4b, Ldha, Ldhal1, Lhfpl3, LOC100910973, LOC120101643, LOC685548, Lrp1, Lypla2, Macrod1, Manf, Maob, Map2k5, Masp2, Mat1a, Mbl1, Mfn2, Mgat4b, Mgmt, Mif, Mocs1, Mpc1, Mrpl15, Msmo1, Mxd4,
Ndufa5, Ndufs7, Nipsnap3a, Nit1, Nme3, Nr1h4, Nrbp2, Nrep, Nt5e, Oaf, Optn, Otc, Pabir1, Pah, Pbld1, Pdia3, Pex19, Pex5, Pfdn1, Pgap6, Pgrmc2, Pigr, Pkdcc, Plekhb1, Plg,
Plpp3, Pmvk, Pnrc1, Pnrc2, Ppa1, Ppcs, Ppdpf, Ppp1r3c, Prdx1, Prdx4, Prelid1, Prkd3, Prph, Psma4, Psma6, Psmb3, Psmb9, Psmd11, Psmd2, Psme1, Psme2, Ptpn7, Pttg1ip, Rab11a, Rab17,
Rab29, Rai14, Rarres2, Rcbtb2, Rcl1, Rdh16, Rdh5, Rdh7, Retsat, RGD1565157, Rida, Rnase4, Rnf128, Rnf130, Rnf19a, Rnf8, Rpl12, RT1-Da, Rxrg, Sar1b, Scp2, Secisbp2l, Selenof, Selenop, Serpina3c,
Serpina3m, Serpina3n, Serpina7, Serpind1, Serping1, Shfl, Shmt2, Sigmar1, Slc10a1, Slc16a1, Slc19a2, Slc22a7, Slc39a8, Slc6a13, Slc7a12, Smco4, Smim14, Smpdl3a, Snx2, Sparc, Spon2, Srrm2, St3gal6, Stac3, Stmp1,
Sts, Stt3b, Sult1a1, Sult1e1, Sumo3, Swi5, Tars1, Tcea3, Tgoln2, Tle5, Tln2, Tm4sf4, Tmem150a, Tmem176a, Tmem205, Tmem256, Tmem50a, Tob2, Tram1, Tsc22d1, Tsen34, Tspan12, Tspan31, Tst, Tubb4b,
Txn1, Txnip, Tyrobp, Ubl3, Ugdh, Upb1, Usp38, Vmp1, Vtn, Wfdc2, Yipf1, Ypel3, Zfand6, Zfp36, Zfp36l1
